# CPC019 HA1E 6H-BRD-K23282736-10.0

Organism: Homo sapiens
Source: Enrichr library LINCS L1000 Chem Pert
Set type: genes differentially expressed after treatment with a drug or compound
Resource: https://clue.io/

Up-regulated or higher (48):
ABCC6, AGL, AKAP13, AKIRIN2-AS1, ALDH7A1, ALPK1, AMDHD2, ANO10, AOAH, AQP9, ARHGAP22, ARID1A, ATN1, C5, CCNH, CD33, CD6, CD8B, CDH17, CHCHD7, COCH, CTAG2, CTBP2, DDB1, DSN1,
DUSP1, EGLN1, EPHA3, EYA2, FUBP1, FUT9, GABBR2, GREM2, HTRA1, IREB2, LAGE3, MVB12B, NOLC1, PLEKHH3, PPP2R5A, PRAMEF11, PSMA7, PTPN14, PTPN21, RRN3, STAU1, TLK1, TMPO

Down-regulated or lower (32):
AKAP9 APRT CALCB CEACAM5 CELF2 CEP135 CHIC2 CHST10 CYP2W1 DECR2 DYNC2LI1 EP400 ERBB3 FKSG49 IFRD2 IGFBP1 IGFBP2 KIAA0753 LBP LRPAP1 LYRM1 MOK NSG2 PDE4DIP PDIA6
PSMD4 RASGRF1 REEP4 RREB1 SLC27A3 SMIM2 SMYD3
